Anethole
Homo sapiens, Enrichr library LINCS L1000 Chem Pert Consensus Sigs

Set type: genes differentially expressed after treatment with a drug or compound
Resource: https://maayanlab.cloud/sigcom-lincs/#/Download

Up-regulated or higher (245):
ACOT9, ACOX2, ACP6, ACSL3, ADH1B, ADIPOQ, AHNAK2, AK4, AKR1C1, AKR1C2, ALCAM, ALG5, ALOX15B, ANOS1, APLP1, AQP3, ARAP3, ARF3, ARHGAP29, ASAP1, ASNSD1, ATAD2, ATP5F1E, ATP5MC3, AURKB,
BEX4, BST2, BTG3, BZW1, C1D, C3, C7, CCL20, CCNA2, CCNE2, CD1B, CD52, CD58, CD9, CDC42EP4, CDCA4, CDH2, CETN2, CFB, CFI, CHD1L, CIDEA, CKLF, CLC, CLIC5,
CLU, CNN3, COG2, COMP, COX7B, CPE, CS, CSGALNACT1, CST6, CXADR, CXCL11, CXCL14, CYP4B1, CYP51A1, DBI, DCK, DCTPP1, DEFA4, DEGS1, DHCR24, DIO2, DOK5, DSC1, ELOVL5, EMP1,
FA2H, FADS1, FADS2, FAM162A, FAM171A1, FASN, FBXO21, FDPS, FKBP9, FLG, FN1, FRZB, G0S2, GABRE, GAS2, GIMAP6, GNAI1, GPD1L, GPR137B, GPR87, GPX1, GPX3, GSTM2, GSTM3, GSTT1,
HAT1, HIGD1A, HMGCS1, HMMR, HOXB2, HOXD1, HP, HYOU1, ID1, ID3, ID4, IDH1, IDI1, IFRD2, KCNN4, KIF1A, KLK5, KLK6, KLK7, KLK8, KRT10, KRT17, KRT2, KRT7, KRT81,
KYNU, L1CAM, LAMA5, LCE2B, LIF, LPAR6, LRIG1, LSM2, LSM5, LTB, LXN, LYPD1, MARCKSL1, MCM10, MDH1, MDK, MEAF6, MELK, MMD, MMP10, MSLN, MSMO1, MT1H, MTF2, MUC16,
MYL9, MYO5C, NAT1, NDNF, NDUFB3, NEFH, NFIL3, NPAS2, NR2F1, NSDHL, NSG1, NSL1, NTS, ORC4, ORMDL2, PCK1, PCP4, PDCD10, PDLIM4, PDSS1, PDZD2, PEG10, PFDN4, PGAM1, PLAGL2,
PLAT, PLIN1, PMEPA1, POLE2, POLR2L, PON2, PPP2R1B, PRDX3, PRKCA, PRPF40A, PSMD14, PTGES, QDPR, QPCT, RAD51AP1, RAI2, RBP4, RCN2, RNASE1, RNF167, RRM2, RRP8, S100A2, S100P, SAMD4A,
SCML1, SCNN1A, SEMA3A, SEMA3B, SF3B4, SFTPA2, SFTPB, SHCBP1, SLC22A4, SLC30A1, SLIRP, SNX4, SPC25, SPCS1, SPON1, SQLE, SST, STARD7, STX1A, SYBU, TACSTD2, TCN1, TFB2M, TGFB2, TGFBR2,
TGFBR3, TGM2, TIMM17A, TM4SF1, TM7SF2, TMEM126B, TMEM14A, TMEM164, TRAPPC4, TSPO, TXNDC9, UBE2C, UBE2E3, UCP2, USP7, WFDC2, WT1, ZNF217, ZNF586, ZW10

Down-regulated or lower (243):
ABHD17A, ABL1, ACSM3, ACTA1, ADAMTS5, ADCY7, ALAS2, ANGPTL2, ANKS1A, ANO1, AREG, ARMCX3, ASPN, ATP2A3, ATP8B4, BASP1, BCL11A, BIN2, BLNK, BPGM, BRD2, BTG1, BTN2A2, BTN3A1, CAPN6,
CCL5, CD14, CDC20, CDC34, CDK14, CDK7, CEP70, CHST12, CHST15, CITED2, CLCN3, CLDN7, CLIC3, CLIC4, COBL, COG7, COL6A2, CREM, CRP, CRYAB, CTSS, CXCL12, CXCL5, CXCR4, CYBA,
CYBB, DAPK1, DDIT4, DHRS7, DIPK1A, DMXL2, DNASE2, DRAM1, ECPAS, EDEM3, EEF2, EFHD1, EGR1, ENPEP, ERLIN1, EXPH5, EZR, FAM117A, FAM149A, FEZ1, FKBP11, FMO3, FNDC3B, FOS, FTH1,
FUCA1, GABRP, GALNT7, GNAQ, GNAS, GPR183, GRAMD4, GUCY1A1, GYPC, GZMB, HERPUD1, HEXB, HLA-B, HLA-E, HLA-F, HMGB2, HSD17B6, HSPB8, IER5, IFI27, IGFBP6, IGSF3, IRF1, ITGA4, ITM2A,
JCHAIN, JMJD6, JUN, KAZN, KIAA0753, KLF4, KLF6, KLF9, KLRK1, KMO, KRT19, LAMA4, LAMB1, LAT2, LMCD1, LMO4, LTF, LYN, MACO1, MAN1A1, MAOB, MAP7, MBTPS1, MED13L, METRN,
MMP1, MORC4, MSX1, MTERF3, MXI1, MYB, MYBL1, MYLIP, MZB1, NES, NID2, NR1D2, NR1H2, NUDT11, P3H2, P4HB, PAN2, PAPSS2, PDE4DIP, PDZD8, PDZRN3, PER1, PHACTR2, PHF1, PHLDA1,
PINK1, PLCB1, PLCB4, PLCE1, PLEK, PLK2, PLPP3, PNMA8A, PODXL, POSTN, POU2AF1, PPP1R15A, PPP1R9A, PPP2R5E, PROM1, PRPF4, PRUNE2, PSMB7, PSMB9, PTCH1, PURA, RAB9A, RBPMS, RC3H2, RCAN1,
RFC2, RGS16, RGS4, RIDA, RMND1, RNF130, ROPN1B, RPS6KA5, RRAGD, SAP30, SASH1, SEL1L3, SERINC5, SERPINA3, SERPINB1, SERPINB9, SFRP1, SH3YL1, SIAH2, SLC1A1, SLC24A3, SLC26A2, SLC27A6, SLC2A10, SLC2A5,
SLC4A4, SLC7A5, SMAGP, SPINK2, SPON2, SPRR3, STAR, STC2, STIMATE, STUB1, SUSD4, SYCP2, TAOK3, TARBP1, TBC1D9B, TDO2, TENT5A, TENT5C, THBS2, TLR4, TM9SF3, TMEM176B, TMEM268, TNFAIP6, TNFRSF17,
TNIK, TPD52L1, TPM2, TSPAN13, TXNIP, TYMP, U2AF1, UAP1, UGT2B15, VCAN, VNN1, WIPI1, WWOX, XPO7, XYLT1, ZFAND5, ZIC1, ZNF331
